# LJP006 MCF10A 3H-alvocidib-10

Organism: Homo sapiens
Source: Enrichr library LINCS L1000 Chem Pert
Set type: genes differentially expressed after treatment with a drug or compound
Resource: https://clue.io/

Up-regulated or higher (79):
- MSX1 (msh homeobox 1)
- DSP (desmoplakin)
- ATP2B4 (ATPase plasma membrane Ca2+ transporting 4)
- ISG15 (ISG15 ubiquitin like modifier)
- COL1A2 (collagen type I alpha 2 chain)
- OXTR (oxytocin receptor)
- CFB (complement factor B)
- TMED9 (transmembrane p24 trafficking protein 9)
- S100P (S100 calcium binding protein P)
- EIF5B (eukaryotic translation initiation factor 5B)
- IFITM2 (interferon induced transmembrane protein 2)
- SMARCA1 (SNF2 related chromatin remodeling ATPase 1)
- TPM2 (tropomyosin 2)
- MINDY1 (MINDY lysine 48 deubiquitinase 1)
- BEX1 (brain expressed X-linked 1)
- HSBP1 (heat shock factor binding protein 1)
- P4HA1 (prolyl 4-hydroxylase subunit alpha 1)
- ID2 (inhibitor of DNA binding 2)
- COL3A1 (collagen type III alpha 1 chain)
- GSTO1 (glutathione S-transferase omega 1)
- CHI3L2 (chitinase 3 like 2)
- NPR3 (natriuretic peptide receptor 3)
- CALD1 (caldesmon 1)
- LEPR (leptin receptor)
- CFH (complement factor H)
- PSPH (phosphoserine phosphatase)
- NME1 (NME/NM23 nucleoside diphosphate kinase 1)
- COL6A3 (collagen type VI alpha 3 chain)
- CLEC11A (C-type lectin domain containing 11A)
- PSMD1 (proteasome 26S subunit, non-ATPase 1)
- CDH1 (cadherin 1)
- ATP6V1A (ATPase H+ transporting V1 subunit A)
- COMP (cartilage oligomeric matrix protein)
- LAMC1 (laminin subunit gamma 1)
- SYNM (synemin)
- PRDX1 (peroxiredoxin 1)
- VWA5A (von Willebrand factor A domain containing 5A)
- FXYD3 (FXYD domain containing ion transport regulator 3)
- ACTA2 (actin alpha 2, smooth muscle)
- CHMP5 (charged multivesicular body protein 5)
- E2F2 (E2F transcription factor 2)
- SERPING1 (serpin family G member 1)
- PRKCQ (protein kinase C theta)
- DLK1 (delta like non-canonical Notch ligand 1)
- SCNN1A (sodium channel epithelial 1 subunit alpha)
- SPINT2 (serine peptidase inhibitor, Kunitz type 2)
- RAB25 (RAB25, member RAS oncogene family)
- FABP4 (fatty acid binding protein 4)
- THY1 (Thy-1 cell surface antigen)
- EFHD1 (EF-hand domain family member D1)
- IGFBP2 (insulin like growth factor binding protein 2)
- GLG1 (golgi glycoprotein 1)
- LOC390940
- QPRT (quinolinate phosphoribosyltransferase)
- LIMA1 (LIM domain and actin binding 1)
- SERPINA3 (serpin family A member 3)
- SCD (stearoyl-CoA desaturase)
- NUCB1 (nucleobindin 1)
- LTBP3 (latent transforming growth factor beta binding protein 3)
- CXCL5 (C-X-C motif chemokine ligand 5)
- IFI6 (interferon alpha inducible protein 6)
- CEACAM1 (CEA cell adhesion molecule 1)
- HLA-DQA1 (major histocompatibility complex, class II, DQ alpha 1)
- ASCL1 (achaete-scute family bHLH transcription factor 1)
- HAPLN1 (hyaluronan and proteoglycan link protein 1)
- MYLK (myosin light chain kinase)
- ALDH5A1 (aldehyde dehydrogenase 5 family member A1)
- SEL1L3 (SEL1L family member 3)
- ST6GALNAC2 (ST6 N-acetylgalactosaminide alpha-2,6-sialyltransferase 2)
- FKBP1B (FKBP prolyl isomerase 1B)
- RBP1 (retinol binding protein 1)
- TUBA1A (tubulin alpha 1a)
- IFITM1 (interferon induced transmembrane protein 1)
- RPS4Y1 (ribosomal protein S4 Y-linked 1)
- AK4 (adenylate kinase 4)
- HACD1 (3-hydroxyacyl-CoA dehydratase 1)
- POSTN (periostin)
- EIF1AY (eukaryotic translation initiation factor 1A Y-linked)
- SORD (sorbitol dehydrogenase)

Down-regulated or lower (146):
- CCL4 (C-C motif chemokine ligand 4)
- AREG (amphiregulin)
- CEBPD (CCAAT enhancer binding protein delta)
- USP6NL (USP6 N-terminal like)
- PTGER4 (prostaglandin E receptor 4)
- CYP4B1 (cytochrome P450 family 4 subfamily B member 1)
- APOLD1 (apolipoprotein L domain containing 1)
- LOC100506653
- EIF5 (eukaryotic translation initiation factor 5)
- SERPINE1 (serpin family E member 1)
- DUSP5 (dual specificity phosphatase 5)
- DUSP6 (dual specificity phosphatase 6)
- NOTCH2 (notch receptor 2)
- TBP (TATA-box binding protein)
- EGR2 (early growth response 2)
- TFAP2A (transcription factor AP-2 alpha)
- PEG10 (paternally expressed 10)
- ZFP36L1 (ZFP36 like 1 zinc finger CCCH-type)
- NR4A2 (nuclear receptor subfamily 4 group A member 2)
- PPP3CA (protein phosphatase 3 catalytic subunit alpha)
- BTG1 (BTG anti-proliferation factor 1)
- ZFP36L2 (ZFP36 like 2 zinc finger CCCH-type)
- RPS11 (ribosomal protein S11)
- CCNF (cyclin F)
- MCL1 (MCL1 apoptosis regulator, BCL2 family member)
- SLC38A2 (solute carrier family 38 member 2)
- NFIL3 (nuclear factor, interleukin 3 regulated)
- ARL4A (ARF like GTPase 4A)
- MAFF (MAF bZIP transcription factor F)
- RBM15 (RNA binding motif protein 15)
- TASOR2 (transcription activation suppressor family member 2)
- NR3C1 (nuclear receptor subfamily 3 group C member 1)
- RPP38 (ribonuclease P/MRP subunit p38)
- ATF3 (activating transcription factor 3)
- HOXA10 (homeobox A10)
- DYRK2 (dual specificity tyrosine phosphorylation regulated kinase 2)
- NGDN (neuroguidin)
- DUSP4 (dual specificity phosphatase 4)
- CCN2 (cellular communication network factor 2)
- DUSP1 (dual specificity phosphatase 1)
- DDIT4 (DNA damage inducible transcript 4)
- CCNE2 (cyclin E2)
- TIPARP (TCDD inducible poly(ADP-ribose) polymerase)
- UBE2I (ubiquitin conjugating enzyme E2 I)
- PARP2 (poly(ADP-ribose) polymerase 2)
- DNAJB1 (DnaJ heat shock protein family (Hsp40) member B1)
- FOXJ3 (forkhead box J3)
- MED17 (mediator complex subunit 17)
- NOTCH2NLA (notch 2 N-terminal like A)
- MAFB (MAF bZIP transcription factor B)
- HNRNPDL (heterogeneous nuclear ribonucleoprotein D like)
- CRISP3 (cysteine rich secretory protein 3)
- RNF138 (ring finger protein 138)
- CCL5 (C-C motif chemokine ligand 5)
- CD24 (CD24 molecule)
- BTG2 (BTG anti-proliferation factor 2)
- BAG5 (BAG cochaperone 5)
- AKAP8 (A-kinase anchoring protein 8)
- RNF139 (ring finger protein 139)
- SIK1 (salt inducible kinase 1)
- AURKA (aurora kinase A)
- ARID4B (AT-rich interaction domain 4B)
- S100A8 (S100 calcium binding protein A8)
- MAT2A (methionine adenosyltransferase 2A)
- PHLDA1 (pleckstrin homology like domain family A member 1)
- SLC5A3 (solute carrier family 5 member 3)
- CDKN1B (cyclin dependent kinase inhibitor 1B)
- CEBPB (CCAAT enhancer binding protein beta)
- FOSL1 (FOS like 1, AP-1 transcription factor subunit)
- RRS1 (regulator of ribosome synthesis 1)
- TGFBR3 (transforming growth factor beta receptor 3)
- ADRB2 (adrenoceptor beta 2)
- NFKBIA (NFKB inhibitor alpha)
- ETS2 (ETS proto-oncogene 2, transcription factor)
- HSPA6 (heat shock protein family A (Hsp70) member 6)
- IER3 (immediate early response 3)
- IER2 (immediate early response 2)
- RGS2 (regulator of G protein signaling 2)
- KYNU (kynureninase)
- SFRP1 (secreted frizzled related protein 1)
- FEZ1 (fasciculation and elongation protein zeta 1)
- PFKP (phosphofructokinase, platelet)
- AHR (aryl hydrocarbon receptor)
- HOXA5 (homeobox A5)
- TXNIP (thioredoxin interacting protein)
- EPB41L3 (erythrocyte membrane protein band 4.1 like 3)
- SPRY2 (sprouty RTK signaling antagonist 2)
- PDZRN3 (PDZ domain containing ring finger 3)
- SMAD7 (SMAD family member 7)
- RPL27A (ribosomal protein L27a)
- NXN (nucleoredoxin)
- STUB1 (STIP1 homology and U-box containing protein 1)
- NET1 (neuroepithelial cell transforming 1)
- TNFAIP3 (TNF alpha induced protein 3)
- LRIG1 (leucine rich repeats and immunoglobulin like domains 1)
- HES1 (hes family bHLH transcription factor 1)
- YTHDF1 (YTH N6-methyladenosine RNA binding protein F1)
- FASTKD5 (FASTK mitochondrial RNA regulator 5)
- RNF111 (ring finger protein 111)
- JUND (JunD proto-oncogene, AP-1 transcription factor subunit)
- SLC30A1 (solute carrier family 30 member 1)
- CREBBP (CREB binding lysine acetyltransferase)
- NRIP1 (nuclear receptor interacting protein 1)
- RGS1 (regulator of G protein signaling 1)
- MARCKS (myristoylated alanine rich protein kinase C substrate)
- RIN2 (Ras and Rab interactor 2)
- SNAI2 (snail family transcriptional repressor 2)
- BMP2 (bone morphogenetic protein 2)
- CDC25A (cell division cycle 25A)
- PNN (pinin, desmosome associated protein)
- TLE1 (TLE family member 1, transcriptional corepressor)
- SUV39H1 (SUV39H1 histone lysine methyltransferase)
- RHOBTB3 (Rho related BTB domain containing 3)
- CDCA4 (cell division cycle associated 4)
- XIST (X inactive specific transcript)
- MTSS1 (MTSS I-BAR domain containing 1)
- TOB2 (transducer of ERBB2, 2)
- MYC (MYC proto-oncogene, bHLH transcription factor)
- CDC42EP3 (CDC42 effector protein 3)
- TOB1 (transducer of ERBB2, 1)
- LCN2 (lipocalin 2)
- CCN1 (cellular communication network factor 1)
- IER5 (immediate early response 5)
- TGIF1 (TGFB induced factor homeobox 1)
- WEE1 (WEE1 G2 checkpoint kinase)
- CDC42EP4 (CDC42 effector protein 4)
- SESN1 (sestrin 1)
- KLF10 (KLF transcription factor 10)
- RPL37A (ribosomal protein L37a)
- SGK1 (serum/glucocorticoid regulated kinase 1)
- PLK2 (polo like kinase 2)
- KHDC4 (KH domain containing 4, pre-mRNA splicing factor)
- GEM (GTP binding protein overexpressed in skeletal muscle)
- WTAP (WT1 associated protein)
- RND3 (Rho family GTPase 3)
- AUTS2 (activator of transcription and developmental regulator AUTS2)
- CCN3 (cellular communication network factor 3)
- CPE (carboxypeptidase E)
- GADD45A (growth arrest and DNA damage inducible alpha)
- DOCK4 (dedicator of cytokinesis 4)
- ZFP36 (ZFP36 zinc finger CCCH-type)
- CXCL8 (C-X-C motif chemokine ligand 8)
- KLF6 (KLF transcription factor 6)
- RPL38 (ribosomal protein L38)
- CCNA2 (cyclin A2)
- USP1 (ubiquitin specific peptidase 1)
